Gene list: Regionally Specified Cns Sequential GSE149864 1
Species: Homo sapiens
Database: Enrichr library RNAseq Automatic GEO Signatures Human
Study: GSE149864
Set type: genes differentially expressed between conditions of a GEO RNA-seq study

Up-regulated or higher (250):
DMKN, RBPMS2, LLGL2, UACA, DNMT3B, KIF23, KIF11, RASL12, SH3D19, CDC50B, SIPA1L1, ORC1, CENPH, MCM5, SACK1G, ECT2, MTHFD1, YBX3, SNRPB, TP53, MIS18BP1, RARG, SLC25A5, TAF4B, ETV4,
TTLL12, CKS1B, ATIC, NPM1, RPL17, ZFP36L1, EIF3B, FOXM1, FBLN1, NCAPH, CPVL, ACAA2, GSTP1, WWC2, LRRK1, DKC1, CCNA2, MYL12A, CCNB1, EPB41L2, PABPC1, SLC16A1, ANTXR1, ERBB3, RPLP0,
RAD54L, CCNB1IP1, ASPM, RNASEH2A, ZIC2, RPS10, CDH3, FBL, KIF1C, HMGN3, MAD2L1, ARHGAP19, TERF1, RPL12, NCAPD2, CTSC, NUP205, USP44, MAL2, TRIP10, MYH14, MCCC2, POC1A, FANCD2, NR6A1,
TMC6, PAWR, ITGA6, E2F1, MYO10, HLA-DOA, HMGB2, NDC80, IMPA2, CENPE, SINHCAF, SLC39A1, FLT1, NFATC4, PTPRZ1, CCNB2, EPHA1, TCF4, XPOT, SUSD3, HDAC1, BAIAP2L1, QPRT, SFRP1, RCC2,
KNTC1, PODXL, GINS1, JARID2, PSMB8, NCAPG2, RPS6, AEN, RBPMS, IFITM3, SPAG5, ESRP1, LAD1, NEMP1, TRBC2, MFGE8, CHAF1A, HMGA1, B3GNT7, NOTCH3, GULP1, ADAMTS19, PROM1, NME4, MMP25,
NPM3, NECTIN2, VASP, TICRR, CTNNAL1, CFAP95, AIF1L, EIF2AK4, BUB1, POU5F1, GPR176, FOXO1, TGIF1, STK26, ZIC5, VCL, CKAP2L, SMPDL3B, LIN28A, ACO1, BUB1B, KIF2C, SAPCD2, LRIG1, SOX13,
CTSV, JADE1, RPS18, SALL4, MCM2, CDCA7L, CKS2, TTF2, MSN, ARHGAP11A, MID1IP1, RPS2, CDYL, PTTG1, AHCY, TPX2, KIAA0040, SLC4A11, LHFPL2, SMC4, APELA, AURKA, CDC25C, SOX2, CLDN7,
CDCA7, GINS4, TIMELESS, ZBTB7B, USP28, RTKN2, MGST1, MCM3, CGNL1, PLPP3, SEPTIN10, RUMY2, TBL1X, NUSAP1, EPCAM, RPS16, IGF2BP3, PLP1, HAUS4, LOC102724560, RAB34, BIRC5, TOP1MT, DDX21, TUBA1C,
CYP2S1, ARAP1, KPNA2, CRTAP, CYB5R2, TSSC2, SLC39A14, PPP2R5A, CDCA8, TTK, ESRP2, DLGAP5, MFAP2, IGF2BP1, PLEKHA4, TXNDC5, RMI2, CENPU, DPPA4, RPS3, SCNN1A, GRB7, CDC14B, PIM2, KIF15,
PFN1, PARP1, ARAP3, GLDC, WWC1, TOP2A, FZD7, ALPL, ANOS1, NEK2, TGIF2, F11R, PALD1, TJP2, DSG2, AMMECR1, G3BP1, AFF1, TACC3, MAP7, TRIP6, FANCI, PSRC1, SPINT1, DEPDC1

Down-regulated or lower (250):
ABLIM3, ACTL6B, ADGRG1, ADGRL3, AGAP2, AKAP6, APBA1, APBB1, APC, APC2, APLP1, ARK2C, ARL10, ARNT2, ASIC1, ASTN1, ATL1, ATP1A3, ATP6V0E2, ATP6V1G2, ATP8A1, ATP9A, B3GAT2, BAALC, BACE1,
BACH2, BCL7A, BLCAP, C18orf32, C1orf216, CACNG4, CADM3, CADPS, CAMK2N1, CASD1, CBFA2T3, CCDC184, CDK5R1, CDK5R2, CELF3, CELF5, CHD3, CHGB, CLASP2, CLSTN3, CNR1, CNTFR, CNTN1, CNTN2, CORO2B,
CPE, CPLX2, CRIP2, CRMP1, CTNND2, DAAM1, DACH1, DACT3, DCLK2, DCX, DISP2, DMTN, DNAJC6, DNER, DOC2B, DOK6, DPYSL5, DTX4, EBF3, EEF1A2, EFR3B, ELAVL2, ELAVL3, EPB41L1, EYA1,
FAM13B, FAM219A, FBXL16, FMN2, FNIP2, FXYD7, GABBR2, GAP43, GDAP1L1, GDI1, GNAO1, GNAZ, GNG2, GPM6A, GRK5, GSTA4, HECW1, HPCAL1, HS3ST2, HSPA12A, INA, ISLR2, KCNK10, KIAA0408, KIAA0513,
KIAA1549L, KIDINS220, KIF21B, KIF3A, KIF3C, KIF5A, KIF5C, KIFAP3, KLC1, KLF7, L1CAM, LGI2, LMO3, LSAMP, LSM11, MAB21L2, MACO1, MAML3, MAP1B, MAP1LC3A, MAP2, MAP6, MAPRE2, MAPRE3, MAPT,
MDGA1, MEGF9, MLLT11, MOAP1, MRAS, MTCL3, MTSS1, MTURN, MVB12B, MYT1, NACAD, NAP1L5, NAPB, NCALD, NCAM1, NCAM2, NCOA6, NDRG4, NECAP1, NEFL, NEFM, NEUROG2, NLRP1, NMNAT2, NOL4L,
NOVA1, NRCAM, NRXN1, NRXN2, NSG1, NTRK2, ONECUT3, P2RX3, PAK3, PAK5, PALM, PARP6, PCDHA6, PCDHGB6, PCSK1N, PDE4B, PHACTR3, PKIA, PLPPR1, PLPPR2, PLPPR3, POU4F1, PPFIA2, PRICKLE2, PRKCB,
PRKCE, PRPH, PSD2, PTPRN, PTPRO, RAB3C, RAB6B, RALGDS, RBFOX1, REEP1, RGS8, RHOB, RHOBTB2, RPRM, RTN1, RUFY3, RUNDC3B, RUNX1T1, RUSC2, SCD5, SCN3B, SCN9A, SCUBE1, SEPTIN3, SERINC1,
SERPINI1, SESTD1, SEZ6L, SH3BP5, SHANK1, SHISA6, SLC17A6, SLIT1, SMPD3, SNAP91, SOBP, SRCIN1, SRGAP3, SRRM4, ST8SIA2, STMN2, STMN4, STXBP1, SVOP, SYNJ1, SYP, SYT1, SYT11, SYT13, SYT4,
TAGLN3, TANC2, TBC1D30, TBC1D9, TERF2IP, THSD7A, TMEFF2, TMOD2, TMX4, TOM1L2, TRIM36, TSPAN13, TSPYL4, TTC3, TUBA1A, TUBB4A, UBE2QL1, UNC5C, UNCX, VSTM2A, VWC2L, ZMIZ1, ZNF703, ZNF804A, ZSWIM5
